Organism: Mus musculus
Source: Enrichr library RNA-Seq Disease Gene and Drug Signatures from GEO
Set type: genes differentially expressed between conditions of a GEO RNA-seq study
Resource: http://www.ncbi.nlm.nih.gov/geo/

Up-regulated or higher (498):
Resf1, 2900026A02Rik, Aars1, Abce1, Abcf1, Abl2, Acadm, Acly, Actb, Actl6a, Actn4, Actr2, Aff1, Ago2, Ahctf1, Ahnak, Akap12, Akap13, Alpl, Anapc1, Anapc5, Ankrd52, Anp32b, Anp32e, Api5,
Apobec3, Arf1, Arfgef1, Arhgap11a, Arhgdia, Arid1a, Arid2, Arl5c, Arpc5, Asf1b, Aspm, Atad2, Atad5, Atic, Atp13a3, Atp1b1, Atp1b3, Atp2a2, Atp5f1a, Atp5f1b, Atrx, Azin1, Baz1b, Baz2a, Bcl2l11,
Bclaf1, Birc6, Bzw1, Cip2a, Cad, Calm3, Cand1, Cap1, Caprin1, Cat, Cbfb, Cbl, Cbx3, Cbx5, Ccna2, Ccnd3, Ccne2, Ccnt1, Cct2, Cct3, Cct4, Cct7, Cct8, Cdc42, Cdk12,
Cdk6, Cdv3, Cecr2, Celf1, Celf2, Cenpf, Cep164, Cggbp1, Chaf1a, Chd1, Chd4, Chd8, Chd9, Chst3, Ckap5, Clasp1, Clspn, Cltc, Cnn3, Cnot1, Cnot6l, Cntrl, Copa, Cplx2, Cpsf2,
Cpsf6, Cs, Cstf2, Ctcf, Ctnnb1, Cyb5b, Cyfip2, Cyp4f18, Nopchap1, Tmem131l, Ddb1, Ddx21, Ddx39a, Ddx39b, Ddx3x, Ddx5, Ddx6, Dek, Dennd4a, Dgkd, Dhx33, Dhx40, Dhx9, Dicer1, Dido1,
Dnmt1, Dtl, Dusp6, Dync1h1, E2f2, E2f8, Eaf1, Ect2, Eftud2, Ehd2, Eif3b, Eif3c, Eif4g1, Eif4g2, Eif4h, Eif5, Eif5a, Ell2, Elovl6, Enpep, Ep300, Ep400, Epb41l2, Eprs1, Etnk1,
Ewsr1, Ezh2, Ezr, Fam111a, Fam120a, Fam168b, Far1, Fasn, Fcgr2b, Fcho1, Fem1b, Fignl1, Fkbp4, Fmr1, Foxm1, Foxo1, Fryl, Fth1, Fubp1, Fus, G3bp1, Gabpa, Gabpb2, Gart, Gclc,
Gclm, Gem, Gm10123, Tarbp1, Gm21596, Gm5641, Gvin4, Gnas, Gspt1, Gtse1, Gvin1, H3f3b, Hcfc1, Hdlbp, Heatr1, Hectd1, Hells, Hipk1, Hjurp, Hmga1, Hmgb1, Hmgb2, Hmgcr, Hnrnpa0, Hnrnpa2b1,
Hnrnpa3, Hnrnpab, Hnrnpd, Hnrnpdl, Hnrnph1, Hnrnpk, Hnrnpm, Hnrnpu, Hnrnpul2, Hsp90aa1, Hsp90ab1, Hspa4, Hspa9, Hspd1, Huwe1, Iars1, Id3, Ide, Igll1, Il7r, Incenp, Inppl1, Ints7, Ipmk, Ipo5,
Ipo7, Iqgap1, Irag2, Itga4, Jund, Kctd12, Khdrbs1, Kif11, Kif15, Kif20a, Kif5b, Kmt2d, Knl1, Kpna2, Kpna4, Kpnb1, Lamc1, Larp1, Larp4, Larp4b, Ldlr, Lgals9, Lig1, Lmnb1, Lnpep,
Lrrc59, Luc7l2, Macf1, Mapk1ip1l, Mapre1, Mat2a, Matr3, Maz, Mbnl1, Mcm2, Mcm3, Mcm4, Mcm5, Mcm6, Mcm7, Mdn1, Med1, Med13, Med14, Mef2d, Mki67, Mknk2, Mob1a, Msh6, Msi2,
mt-Atp6, mt-Co1, mt-Co2, mt-Cytb, mt-Nd1, mt-Nd2, mt-Nd3, mt-Nd4, mt-Nd4l, Mta2, Mthfd1, Mtpn, Myb, Mybbp1a, Mybl2, Myc, Myef2, Myh9, Naa15, Naa50, Nap1l1, Ncapd2, Ncapg2, Ncor1, Ndc1,
Nedd4, Nipbl, Nkx1-2, Nono, Npm1, Nras, Nrros, Nsd2, Nsun2, Nucks1, Nucleolin, Nufip2, Nup153, Nup155, Nup160, Nup188, Nup205, Nup214, Nup98, Otud4, Pa2g4, Pabpc4, Pafah1b1, Pank3, Papola,
Parp1, Pax5, Pbrm1, Pcbp1, Pcbp2, Pcna, Pds5a, Pfas, Phip, Pim1, Plk4, Pnn, Pnp, Pola1, Pole, Polr2a, Pom121, Pou2af1, Pou2f1, Ppp1cb, Ppp1cc, Ppp1r18, Ppp3cb, Pprc1, Ppt1,
Prc1, Prpf19, Prpf40a, Prpf8, Prrc2a, Prrc2b, Prrc2c, Psip1, Psmd1, Psme3, Ptbp1, Ptbp3, Ptges3, Ptma, Ptp4a2, Pum2, Purb, Qki, Rac1, Rad21, Ran, Ranbp2, Rapgef1, Raver1, Rbbp7,
Rbl1, Rbm25, Rbmxl1, Rcc2, Rdx, Rere, Rfwd3, Rfx7, Rhoa, Rif1, Rpa1, Rps6-ps4, Rrm1, Rrm2, Sacs, Sbno1, Scd2, Serbp1, Serinc3, Set, Setd5, Setx, Sf1, Sf3b2, Sf3b3,
Sfpq, Sh2b3, Shmt2, Slc16a1, Slc20a1, Slc38a1, Slc38a2, Smarca5, Smarcc1, Smc1a, Smc2, Smc4, Smc6, Smg1, Snrnp200, Son, Sox4, Sp1, Sp3, Spen, Srcap, Srrm1, Srrm2, Srrt, Srsf1,
Srsf2, Srsf6, Ssh2, Ssrp1, Stip1, Stk4, Supt16, Suz12, Syk, Syncrip, Tcerg1, Tcf3, Tcf4, Tcp1, Tet3, Thrap3, Tln1, Tmem108, Tmpo, Tnpo1, Tnrc6a, Tns3, Top2a, Top2b, Topbp1,
Tpm3, Tpm4, Tpr, Tpx2, Trim28, Trp53i11, Trrap, Tuba1b, Tubb5, Tubb3, Tubb4b, Tut4, Txlna, Txnrd1, Uba1, Uba2, Ubap2, Ubap2l, Ube2d3, Ube2i, Ube2s, Ube3a, Ubqln1, Ubr5, Uck2,
Uhrf1, Usf3, Usp1, Usp14, Usp34, Usp7, Usp9x, Utp20, Vars1, Vcp, Wdhd1, Wnk1, Wtap, Xpo1, Xpo4, Ybx3, Ywhae, Ywhaz, Zbtb18, Zc3h4, Zfp207, Zmiz1, Zfp106

Down-regulated or lower (499):
Abcb7, Ablim1, Acap1, Acp6, Acss1, Adcy6, Adgrl2, Aldh1b1, Aldoa, Anxa6, Ap2m1, Arap1, Arhgap45, Arhgdib, Arhgef1, Arhgef3, Arpc1b, Arpc3, Arrdc3, Asns, Atf4, Atp13a2, Atp2a3, Atp5f1e, Atp5mc2,
Atp5mf, Atp5mg, Atp8b2, AU040320, B2m, Bank1, Bcl11a, Bfsp2, Blnk, Bst1, Btf3, Grcc10, C1d, Cbfa2t3, Ccdc88b, Cd19, Cd2, Cd24a, Cd37, Cd38, Cd52, Cd69, Cd74, Cd79a, Cd79b,
Ceacam1, Cep250, Cfl1, Chchd2, Chd2, Chmp4b, Clic1, Clta, Cnp, Col6a6, Coro1a, Coro1b, Cox4i1, Cox5a, Cox6b1, Cox6c, Cox7a2l, Cox7b, Cox8a, Coxfa4, Crim1, Csf2rb, Csf2rb2, Ctdnep1, Cth,
Cyb5a, Cybb, Cyth1, Cyth4, Dbi, Dgka, Dntt, Dpp4, Dyrk4, Ech1, Eef1a1, Eef1b2, Eef1g, Eef2, Eef2k, Eif1, Eif3e, Eif3f, Eif3h, Eif3k, Eif4b, Eif4ebp1, Eng, Eno1, Epn1,
Evl, Fam78a, Fau, Fbl, Fermt3, Fgd2, Fgfr1op2, Fkbp5, Fosb, Ftl1, Fut8, Fyn, Gapdh, Gbp2, Gbp3, Gdi2, Gfra1, Gga2, Ghitm, Gimap1, Gja1, Glipr2, Glyr1, Gm10052, Gm10076,
Gm10163, Gm10222, Gm10259, Gm10275, Gm10288, Atp6-ps, Uba52rt, Gm12191, Gm12435, Gm12918, Gm14648, Gm15427, Gm15500, Rpl35rt, GM20390, Gm28438, Gm28539, Gm28661, Gm29216, Gvin2, Gm4149, Gm4332, Gm4735, Gm5148, Ppp1ccb,
Gm6136, Rps7-ps3, Gm6863, Gm7536, Gm8226, Gm8355, Rps27a-ps3, Gm8797, Gm9385, Gm9794, Gm9843, Gnai2, Gpat3, Grap2, Grk6, H2-D1, H2-K1, H2-Ob, H2-Q4, H2-T22, H2-T23, Hdac7, Herpud1, Higd1a, Hip1r,
H13, Hmgn1, Hnrnpa1, Hsp90b1, Hspa5, Hspa8, Igbp1, Ighm, Vpreb1b, Il10ra, Il16, Il2ra, Impdh1, Inpp5k, Ipcef1, Iqsec1, Irf8, Itgal, Itpr1, Jun, Kcnab2, Kif21b, Kirrel1, Klf6, Klhl5,
Laptm5, Lars2, Lcp1, Ldha, Lgals1, Limd2, Lsp1, Lta, Ly6e, Macroh2a1, Maf1, Map1lc3b, Map4k2, Mapk14, Mbp, Med21, Mgst2, Mif, Mlxip, Mprip, Mpzl2, Msn, mt-Co3, Mt1, Mt2,
Mtch1, Mtmr14, Mxd4, Myl10, Myl12b, Myl6, Mylip, Myo1c, Myo1g, Mzb1, Naca, Napsa, Ncf4, Ndufa2, Ndufb11, Ndufb9, Nlrc5, Nme2, Nop53, Npc2, Nphs1, Nsa2, Nt5e, Nudt19, Nup210,
Odc1, Ogfr, Ogt, Ostf1, Pag1, Paip2, Palm, Parl, Parvg, Pck2, Pdcd4, Pde2a, Pde4b, Pdha1, Pdia4, Pdia6, Pebp1, Pgk1, Pgk1-rs7, Phf10, Gpi1, Pik3cd, Pik3ip1, Pkm, Plac8,
Pld4, Plp2, Pnrc1, Pole4, Ppia, Ppp3ca, Ppp3r1, Prdx1, Prdx5, Prelid1, Prep, Prex1, Prkca, Prkcd, Prkch, Psap, Psmb8, Psmb9, Psme1, Ptp4a3, Ptprcap, Pttg1ip, Ifi209, Rac2, Rack1,
Rasa3, Rasal3, Rassf5, Rbck1, Rcsd1, Rdh10, Reps1, Rgs8, Rhoh, Ric8a, Rin3, Rmnd5b, Rnf114, Rpl10, Rpl10-ps3, Rpl10a, Rpl10a-ps1, Rpl11, Rpl12, Rpl13, Rpl13a, Rpl14, Rpl14-ps1, Rpl15, Rpl17, Rpl18,
Rpl18a, Rpl19, Rpl21, Rpl22, Rpl22l1, Rpl23, Rpl23a, Rpl24, Rpl26, Rpl27, Rpl27-ps3, Rpl27a, Rpl28, Rpl28-ps1, Rpl29, Rpl3, Rpl30, Rpl31, Rpl32, Rpl34, Rpl35, Rpl35a, Rpl36, Rpl36a-ps2, Rpl36a, Rpl36al,
Rpl37, Rpl37a, Rpl37rt, Rpl38, Rpl39, Rpl39-ps1, Rpl4, Rpl41, Rpl6, Rpl7, Rpl7a, Rpl8, Rpl9, Rplp0, Rplp1, Rplp2, Rps10, Rps11, Rps12, Rps12-ps3, Rps13, Rps13-ps1, Rps14, Rps15, Rps15a,
Rps16, Rps16-ps2, Rps17, Rps18, Rps19, Rps2, Rps20, Rps21, Rps23, Rps23-ps1, Rps24, Rps25, Rps26, Rps27, Rps27a, Rps27a-ps2, Rps27rt, Rps28, Rps29, Rps3, Rps3a1, Rps4x, Rps5, Rps6, Rps7, Rps8,
Rps9, Rpsa, Rpsa-ps10, Rsrp1, Runx1, S100a6, Sae1, Sar1a, Saraf, Sash3, Scap, Scd1, Scn4b, Selenop, Sem1, Sema4a, Serf2, Serpinb1a, Sft2d2, Sgk3, Sh2d5, Sh3bgrl3, Siglecg, Sipa1, Sipa1l1,
Slc25a1, Slc25a3, Slc38a10, Slc3a2, Slfn2, Smap2, Smtn, Snd1, Snn, Snx5, Spib, Stat4, Steap3, Sting1, Stk11ip, Stxbp5, Sub1, Susd1, Tap1, Tap2, Trgc1, Trgc2, Tecpr1, Tfdp1, Tfrc,
Tgfb3, Tgif1, Tifa, Tifab, Tmem131, Tmem230, Tmod3, Tmsb10, Tmsb4x, Tnfsf11, Tomm5, Tpcn1, Tpi1, Tpt1, Tpt1-ps3, Traf3ip3, Trem1, Treml2, Trib3, Trim33, Trp53inp1, Trpv2, Tuba1a, Txn1, Txnip,
Uba52, Ubb, Ube2j1, Ubl5, Ucp2, Uggt1, Uhmk1, Uhrf2, Unc93b1, Usp25, Utp6, Vasp, Vim, Vpreb1a, Vpreb3, Vsir, Wls, Xbp1, Ybx1, Ypel3, Zfp367

Gene set: Trim33 B lymphoblastic leukemia cells Knockdown GSE66232
Study: GSE66232
